Gene set: Pcdh12 Deficiency mouse GSE7676 sample 604
Species: Mus musculus
Database: Enrichr library Gene Perturbations from GEO
Study: GSE7676
Set type: genes differentially expressed after knockdown, knockout, mutation or overexpression of the named gene
Resource: http://www.ncbi.nlm.nih.gov/geo/

Up-regulated or higher (390):
1200015M12Rik, 1200016E24RIK, 3930401B19Rik, A130040M12Rik, A2m, Abca1, Abhd6, Abracl, Actb, Actg1, Ada, Adam19, Adamdec1, Adgrf5, Adm, Afap1l2, Afp, Ahnak, Alad, Aldoa, Ampd3, Ang2, Anxa1, Anxa2, Anxa3,
Anxa5, Aoc1, Apoa1, Apoa2, App, Aqp1, Arhgdib, Arhgef6, Arpc2, Arpc3, Atp11a, Atp1b3, Atp5f1b, Atp6ap2, Atp6v0c, Atp8b1, B230214O09Rik, B2m, B3galnt1, Bcap31, Bhlhe40, Bsg, Bst2, Ca4, Cald1,
Canx, Capn2, Capns1, Ccn2, Cd81, Cd9, Cdh5, Cdkn1c, Cdo1, Cebpb, Cited1, Cited2, Clic4, Cltc, Cnn2, Cnn3, Col1a2, Col3a1, Col4a1, Col4a2, Col5a2, Cox6a1, Cox6b1, Cpe, Crim1,
Crip1, Crip2, Crlf2, Crtap, Cryab, Csf1r, Csrp1, Cstb, Ctla2a, Ctla2b, Ctnna1, Ctnnb1, Ctsa, Ctsb, Ctsd, Ctsj, Ctsl, Ctsr, Ctss, Ctsz, Cttn, Cxcl14, Cyb5a, Cystm1, Dcn,
Ddb1, Degs2, Des, Dmkn, Dpysl2, Dsp, Dstn, Dync1h1, Dynlt1a, E430024C06RIK, Ear1, Ear12, Lbp, Eif4a2, Elovl5, Emilin2, Epas1, Errfi1, Erv3, Esam, Ets2, Exoc3l4, F2r, Fabp4, Fabp5,
Fam120a, Fam90a1b, Fat1, Fkbp9, Flna, Flt1, Fmr1nb, Fn1, Fndc3a, Fndc3b, Folr1, Fos, Fosl2, Foxo4, Frmd6, Fscn1, Fstl1, Fth1, Gapdh, Gatm, Gdi2, Gja1, Gjb2, Gkn2, Glmp,
Glul, Gm12481, Gm16374, GM19420, GM3601, Gm5526, Gm6788, Gnb2, Gng11, Gpx3, Gpx8, Grn, Gsn, H19, H2-D1, H2-K1, H2bc13, H2bc4, Hadh, Hba-a2, Hba-x, Hbb-b1, Hbb-bh1, Hbb-y, Hcfc1r1,
Hdac6, Hexa, Hexb, Hk2, Hmgn2-ps1, Hoxa11, Hsd11b1, Hsd17b11, Hsd17b2, Hsp90ab1, Hsp90b1, Hspa5, Hspb1, Htra3, Dap, Ier3, Ifitm3, Igf2, Il1r2, Inf2, Inhbb, Iqgap1, Isg20, Itgb5, Itm2a,
Krt18, Krt19, Krt7, Krt8, Lama1, Lama5, Lamb1, Lamc1, Lamp1, Laptm4a, Laptm4b, Lgals3bp, Lgals9, Lifr, Lox, Lrp10, Lrpap1, Lum, Ly6a, Maged1, Man1a, Man2a1, Marcks, Mdh2, Mest,
Mfap5, Mitf, Morc4, Morf4l1-ps1, Morf4l2, Mt1, Mt2, Psap, Mxra8, Myadm, Myh9, Myl6, Nckap1, Ncoa4-ps, Ndrg1, Ndufa1, Ndufv3, Neat1, Nectin2, Nedd4, Nid1, Npc2, Nptn, Ear2, Nudt4,
Oaf, Olr1, P4hb, Pabpc1, Pacsin2, Padi2, Pappa2, Parm1, Pcbp1, Pdia3, Peg3, Phldb2, Plac8, Plagl1, Plbd1, Plekhg2, Plekhh1, Plet1, Plin2, Plod2, Plpp1, Plpp3, Pparg, Ppib, Ppp2r1a,
Prdx6, Prelp, Prl2a1, Prl2c2, Prl2c3, Prl3b1, Prl3d1, Prl3d2, Prl4a1, Prl7a1, Prl7d1, Prl8a1, Prnp, Prpf8, Prr13, Cap1, Psca, Psg-ps1, Psg21, Tns1, Rabac1, Rac1, Rapgef2, Rarres2, Rbms1,
Rbp1, Rfk, Rhob, Rhox9, Rnase2a, Rnase4, Rnf128, Rpn1, Rras2, Rrbp1, Rrm2, S100a10, S100a11, S100a8, Saraf, Sbsn, Scgb1a1, Scpep1, Sct, Sdf2, Selenop, Sema3e, Serpinb6a, Serpinb9b, Serpinb9g,
Serpinb9h, Serpine1, Serpine2, Serping1, Serpinh1, Sfrp4, Sgk1, Sh3bgrl3, Shisa5, Slc16a1, Slc22a5, Slc2a1, Slc38a1, Slc38a4, Slc3a2, Slc44a2, Slco2a1, Smoc2, Snx3, Sparc, Sptan1, Sptbn1, Srgn, Sri, Srsf5,
Stard8, Sulf2, Taf7, Taldo1, Tceal9, Tent5a, Tfpi, Tfpi2, Tgfbr3, Tgm2, Thbd, Tinagl1, Tjp1, Tjp2, Tm9sf2, Tma7, Tmem150a, Tmem176b, Tmsb4x, Tpi1, Tpm2, Trap1a, Trappc2l, Trf, Trrap,
Tsc22d1, Tspan14, Ttr, Tuba1a, Tuba1b, Ubc, Ugp2, Uqcrb, Vcl, Vcp, Vdac2, Vim, Vti1b, Washc5, Wnk1

Down-regulated or lower (210):
1600012P17Rik, 2700079J08Rik, Arpc1b, Atp5mk, Baiap2l1, BC094435, Bex1, Bud31, Ca2, Cacybp, Ccl27al, Ceacam11, Ceacam12, Ceacam13, Ceacam14, Ceacam9, Chchd2, Chordc1, Cks2, Cox4i1, Cox6c, Creg1, Cst3, Cts3, Ctsg,
Ctsq, Dbi, Dnajb9, Eef1a1, Eef1b2, Eef1g, Efhd2, Eif1, Eif3i, Eif5a, Erdr1x, Erh, Ero1a, Esco1, Fau, Ftl1, Galk1, Ghitm, Ghrh, Glrx5, Gm10268, Gm10269, Gm10335, Gm10709, Gm11847,
Gm12191, Gm12508, Gm13430, Gm16409, Gm4076, Gm5805, Gm8225, Gm9790, Gnl3, Gzmc, Gzmd, Gzme, Gzmf, Gzmg, H2ac23, H3f3b, Hat1, Herpud1, Hint1, Hmgb2, Hopx, Hspa1b, Htra1, Impdh2, Klk4,
Ldoc1, Lgals1, LOC100048552, LOC100503055, LOC100504949, LOC630855, Magoh, Manf, Mpc1, Mrps22, Mtm1, Mustn1, Naca, Nhp2, Nme1, Nme2, Noct, Npm1, Nucleolin, Pfn1, Phlda2, Plac1, Ppia, Prap1, Prl2b1,
Prl6a1, Prl7b1, Prl8a2, Procr, Psg16, Psg18, Psg28, Psmb6, Psmb7, Psmd14, Psmd8, Ptma, Rab5if, Rack1, Ran, Ranbp1, Rbm3, Rhox5, Rpl10, Rpl10a, Rpl11, Rpl12, Rpl13, Rpl13a, Rpl14,
Rpl14-ps1, Rpl15, Rpl17-ps10, Rpl17-ps9, Rpl18, Rpl18a, Rpl19, Rpl22, Rpl22l1, Rpl23a, Rpl26, Rpl27, Rpl27a, Rpl28, Rpl3, Rpl31-ps12, Rpl32, Rpl34, Rpl35, Rpl35a, Rpl36, Rpl36a, Rpl37rt, Rpl38, Rpl39-ps1,
Rpl4, Rpl41, Rpl5, Rpl6, Rpl7, Rpl7a, Rpl8, Rpl9, Rplp0, Rplp2, Rps10, Rps11, Rps12, Rps13, Rps14, Rps15, Rps15a, Rps16-ps2, Rps17, Rps18, Rps18-ps6, Rps19, Rps2, Rps21, Rps23,
Rps24, Rps25, Rps27a, Rps27l, Rps27rt, Rps28, Rps3, Rps3a1, Rps4l, Rps5, Rps6-ps4, Rps7, Rps8, Rpsa, S100a4, Sat1, Sec61g, Serp1, Set, Spp1, Sin3b, Slc39a2, Slpi, Snrpe, Snx17,
Sumo2, Tex30, Tmed2, Tmem14c, Tomm20, Tpbpb, Tpm4, Ubb-ps, Uba52, Xlr3b
